Organism: Homo sapiens
Source: Enrichr library LINCS L1000 Chem Pert
Set type: genes differentially expressed after treatment with a drug or compound
Resource: https://clue.io/

Up-regulated or higher (50):
ATP6V0A1, ARID4B, OSBPL7, AAGAB, JAG2, KCNS3, NPRL3, OGT, ABHD6, AASS, CPSF4, TAPBPL, TEAD3, MVB12B, RB1, GRIK1, RTN3, PGGT1B, XK, ITGA4, ITPR1, PSMD10, SEC63, MTERF3, UCP3,
PLIN3, PGAM1, ALG12, COL11A1, INO80B, IVD, BAG3, RELB, IGHM, KDELR2, LOC100508797, NOX1, PRR14L, CCKBR, MAPK1IP1L, CCL2, PTPN21, SOS2, SERPINA6, PPP1R14B, PRKX, DTL, CSK, ITGBL1, DEFB1

Down-regulated or lower (28):
CD69 ATP6V0A2 CNTNAP1 CHKA BGN DNAJC4 CAPRIN2 EXTL1 ASIC2 BLK CDC14B ARHGAP25 APEH CSPG4 ASAP3 ARHGAP35 CCDC25 OGT DNAH17 AP1M2 PRB1 DNAI2 LST1 CEP135 DHRS2
SZRD1 ABAT PRKACA

Gene list: CPC018 A375 6H-w-7 hydrochloride-10.0
